Organism: Homo sapiens
Source: Enrichr library L1000 Kinase and GPCR Perturbations
Set type: genes differentially expressed after knockdown, knockout, mutation or overexpression of the named gene
Resource: https://clue.io/

Up-regulated or higher (300):
ABCA4, ABHD8, ACKR5, ACTL7A, ADAM18, ADAMTS13, ADCK2, ADCYAP1R1, AFF2, AGGF1, AKAP3, AKT2, AMELY, ANKRD26, ANKS1B, ANO1, APBA1, API5, ARFGAP2, ARHGDIG, ARHGEF15, ARPIN, ARSD, ASMTL-AS1, ATF6B,
ATXN8OS, AVPR1B, B3GAT1, BET1L, BTN2A3P, C2CD2L, CA5BP1, CAPN10, CATSPERZ, CCDC7, CCIN, CCNP, CCT8L2, CCZ1, CDC37, CDC5L, CDK3, CDK5R1, CDKN2D, CEACAM4, CEP192, CFAP74, CIB2, CIITA, CLCN2,
CLDN11, CNR2, COL17A1, COL19A1, CPNE6, CRHR2, CRTC1, CT55, CUL9, CXCR5, CXXC1, CXXC4, CYLC1, CYP2D6, DAPK2, DCAF15, DCTN6, DDX11, DGKQ, DHFR, DLGAP1, DMC1, DNAH3, DOK3, DPP6,
DRD2, DRICH1, DRP2, DST, DTX2P1-UPK3BP1-PMS2P11, DUSP21, E2F1, ECE1, EDRF1, EFCAB6, EML2, EMX1, ENTPD6, EPHA5, ERCC3, ETV6, FAM131B, FAM153A, FAM204A, FAM20B, FANCA, FANCE, FKBP6, FRMD8, GBX1,
GCKR, GDPD2, GGA3, GJB4, GJB5, GJC2, GLP1R, GNAZ, GPR12, GPR27, GPR45, GPT, GRIN1, GRPR, HFE, HNF1A, HPS6, HS2ST1, HTR1A, IDE, IFNA6, IFT122, IKBKB, ILF3, INE1,
INTS1, IVD, IZUMO4, KAT2A, KCNA1, KCNC4, KCNH4, KCNJ5, KHDC4, KIF17, KIF25, KIF5A, KLHDC3, KLHL26, KLK14, KMT2D, KRTAP4-7, KRTAP5-8, KXD1, LAMC3, LCAT, LCOR, LIMD2, LINC00574, LINC03124,
LMO1, LMTK2, LOC100507009, LOXL3, LPAL2, MAML3, MAPK11, MAPK8IP1, MAPK8IP3, MASP1, MBD3, MCM3AP, MMP17, MMP27, MOS, MPP2, MRAS, MRNIP, MRPL4, MSH6, MTNAP1, MTNR1B, MYOM2, MZF1, NEU2,
NFRKB, NOD1, NOS1, NOS1AP, NPPA, NUDCD3, NUP50, NXF1, OBSCN, ODAD2, OR10H3, OR1D2, OR2B6, OR2S2, OR5I1, OSBPL10, OSBPL7, PABPN1, PATZ1, PCDHGA3, PCDHGA9, PCDHGB5, PCGF1, PDGFB, PDGFRA,
PDZD7, PEX16, PEX5, PFN1, PGK2, PIDD1, PIGB, PKDREJ, PLCB3, PLEKHG3, PNLIPRP1, POLRMT, POU6F1, PPIL2, PRKACG, PRPH2, PRPS1L1, PRRG4, PRSS53, PSG1, PSG11, PTGIR, PTGS2, PTPN21, RAD17,
RASGRF1, RBFA, RBPJL, RECQL5, RFX1, RHPN1-AS1, RIN3, RLBP1, RMI1, RMND5B, RNF122, RNF185, RPUSD2, RRN3P1, RRP8, RSPH6A, RXRB, S100A5, SAA3P, SAMD4B, SCAND2P, SCGB2A1, SCNN1D, SEMA7A, SH3TC2,
SHC3, SIRT6, SLC12A3, SLC66A3, SNAPC4, SNRNP70, SPACA9, SPPL2B, SSX2IP, SUGP2, SWAP70, TAF1C, TBC1D17, TBL1Y, TBXA2R, TCFL5, TERT, TEX28, THOP1, THTPA, TINAGL1, TMEM151B, TMEM259, TMEM8B, TMPRSS6,
TNK2, TP63, TREH, TRIM29, TRIM3, TRMT1, TSSK2, TUBGCP2, TUBGCP4, TULP1, UBOX5, USP5, WDR73, XDH, ZC3H14, ZMYM4, ZNF154, ZNF215, ZNF335, ZNF384, ZNF419, ZNF592, ZNF76, ZNF839, ZSWIM1

Down-regulated or lower (300):
KCND1, ONECUT2, CD8B, YTHDC1, MLNR, NCOR1, FGF22, RAPSN, CCNK, ZNF197, ATP5ME, VPS54, THOC5, H4C13, DCAF17, LARS2, LOC257152, MLL4, LNPEP, ALOX12B, TSC22D2, PPIA, BTNL2, LOXL2, NAGLU,
CCSER2, LIMK1, GTF3C1, MON2, ZNF668, PHTF1, RPL37, PIGC, DCAF13, UCP3, RPSA, RPS27, P3H1, HOXA2, TRAV8-3, COL6A1, POLR2L, ABCB11, KIF26B, ARMC8, TAAR3P, AFF1, TOP3A, PIK3CG, IRGC,
KIR2DL1, SYDE1, ADAM20, MRPS14, GPR85, RAB28, ZNF484, PRKAA1, HEATR3, NUP54, TRMT9B, ZMYM5, HOXA3, KLHL29, MTRF1L, RIF1, POU3F1, LMAN2L, MYH9, SNRNP27, ADAMTS3, ZNF208, RAD51B, YIPF1, TMUB2,
KIF11, MATN1, KERA, MAP3K14, LPAR4, H2AC4, B4GALT2, RAB7A, ASB7, SGCD, MPHOSPH10, MC1R, MR1, FOXE3, GPD2, ZNF207, H3C11, SETD1A, FEV, KDSR, WDR59, TRBV10-2, ATP8B2, DOCK10, POGLUT2,
HNRNPUL2, RPS6, AMPD2, SFRP5, MBNL2, NUDT6, WNT7A, CHD7, LOC100131532, SPATA6L, HTR7P1, GIT2, FABP2, GDF11, SSTR1, ATF6, NUP88, LHX1, DDX6, EEF1AKMT2, GPR107, COX10, AKAP5, H4C5, HOXD9,
BCKDK, TM2D1, PADI4, RBMX, EXOC6B, TREM1, HOXA1, NOS2, DDR1-DT, FOXD2, ZSCAN12, EYA3, RBM4, RPL30, H4C1, TUBB6, POLR2A, SS18L2, DDI2, NECTIN1, TAOK2, FBXL8, PFAS, PKNOX2, KPNA1,
KIF15, POFUT2, LRCH1, NKX6-1, KIF24, FBXO21, NIN, PRKN, TIAM1, NRP2, FAM110D, JMJD4, TMCO1, WDR1, FKBP4, SLC16A3, GLI3, UBAP2L, HUNK, CREBBP, MYEF2, SCGB1D2, IFNAR2, AP4S1, CMC2,
HMMR, CACNG5, ANKLE2, CDC73, DPP3, DDX19A, SMC4, RPS12, BTBD7, LRTM1, GABPA, RAVER2, TMEM248, DOLPP1, H2BC14, CNOT1, HACL2, SF3B3, FDPS, PDLIM7, CDC27, ZNF613, GP6, GARNL3, KLF12,
LBX1, EPYC, CYLD, COL1A1, FBXO24, H3C7, UBA3, P2RY10, LDLR, ZNF8, ABI2, SETD2, SRSF2, TSLIG2, H1-5, TYRO3, TRADD, DNAJB5, DICER1, SDHB, WARS2, USP49, ENTPD2, NCOA2, RNF2,
ZNF556, TES, IFNGR2, SIGLEC5, BMP2K, CSRP1, WDR55, CEP97, B4GALT7, GP1BA, EMC8, C13ORF41, ZNF3, FRMD4B, ZNF385D, VPS4A, CDC20, KNL1, OR3A2, CDKL5, KIRREL1, TRGV5, FRS3, OSM, LINC00260,
ZBP1, RCE1, KLRC4, DEFB126, MRE11, SENP5, NOP14-AS1, H2AC13, CALCOCO2, PCDHA2, IBTK, IL10, MYCNOS, MRPL49, PPP6R3, KLRA1P, ATP6V0A2, CHRNE, CEACAM6, USP24, TIAL1, EBF2, NR2C2, LOC100287590, DUSP12,
TBK1, SMPD1, EPHA2, MEPE, SCIN, NPHP1, USP32, SNTB2, KIF1C, ASPHD1, KAT8, EMC1, H2AC16, RCAN3, H1-4, KRT8P12, H1-3, SMAP1, GIPR, SMYD5, CD5L, KDM4C, BOK, SLC29A2, H2BC3

Set: ALK knockdown 96h HA1E
